Compound: helveticoside
Species: Homo sapiens
Database: DSigDB
Evidence: expression signature from Connectivity Map microarrays

Down in HL60 cells (534):
CHMP3, PIGV, NEK1, CAMLG, RIOX2, RGS13, ZNF839, FANCF, DUSP7, SPDL1, GEMIN2, FAM86B2, CHST12, CIDEB, CTBP2, PAAF1, NUDT6, TRIM14, PRPSAP1, PUS3, SUOX, ZBTB24, KCTD12, AGGF1, JADE2,
RPP40, ZNF277, RBM12, C2orf68, FEM1B, ZNF512B, TFB1M, UBE2I, ADM, ZBED8, TRIM66, RRS1, MPHOSPH8, SLC5A3, KBTBD11, NKAPD1, AP5M1, KLHL23, PEX11B, ZNF573, PPP1R10, KRCC1, HSPA6, MKKS, SETD6,
SNORA63, HIBCH, BRCC3, LCMT2, ERI2, THAP4, HECTD3, TST, AK2, ANXA4, ENOSF1, PCF11, C7orf25, TMA16, ZNF395, PRR3, NSUN5, POGK, ZNF248, ZNF23, THAP11, LGALS8, DMAC2L, DARS2, BCL11A,
RAD50, ACSL3, FAM86DP, EMC2, RBFA, TCFL5, CDC16, CRYBG3, MORC2, SCO2, NCF1C, XYLT1, GGCX, PAFAH1B1, HSPA8, ST6GAL1, POLDIP2, PHOSPHO2-KLHL23, FCGR2B, SNORA81, ATP10A, CD58, PRDM4, DPH5, CDKN2C,
MUTYH, REEP1, GEMIN6, HILPDA, SLC37A4, CEBPE, CEP68, HPS6, TBCCD1, LOC100507577, RAD51D, MEN1, ZNF200, TRIOBP, BICRAL, RETREG2, GTF2E1, TMEM45A, RHOBTB1, APPBP2, GRSF1, RAD17, TBL3, LRRC14, GRAMD4,
ARMCX5, RPS6KA2, LOC100506403, FAM86C1P, TJP2, IFI16, PMS2CL, CES2, ZSCAN32, DYNC2LI1, PER2, FPGT, SRSF8, CAMSAP1, EIF3A, VPS13A, CSK, TMEM267, TRAK2, WDR3, TRMT1L, LOC155060, CZIB, CCPG1, MRS2,
POLR1E, ADCY7, DCLRE1A, NLRX1, FBXO11, ALDH3A2, ICE2, ZNF589, ZNF33B, AKAP1, MREG, WDR74, CBY1, NOL7, MTMR4, PTCD2, PEX1, NT5C1B-RDH14, UTP14C, FAM216A, ORC5, SYK, CD300A, NCF1, TBC1D30,
ZXDC, MAT2A, KIFBP, METAP2, NOL9, BRD3OS, PTPN18, MSTO1, EHMT2, VIPAS39, CPOX, GOSR1, ADSL, FIG4, CRNKL1, PARN, EXOSC7, SNORD14D, C9orf40, HK2, PRORP, MCM3AP-AS1, SAPCD1, POGLUT2, MCMBP,
DNAAF2, RAB33B, NOD1, HERC5, GLUL, OIP5, CSTF2T, CBFA2T3, ABCA11P, MOCS2, SEH1L, ZNF667, UFL1, U2SURP, SENP6, AGTPBP1, MTCL2, ZBTB14, PDSS1, PDCD5, TM2D3, TRMT61B, SMIM8, MAN1C1, PTCH1,
FBXO16, CALHM2, SLC24A1, POLR3B, ZFAND1, NAE1, SSX2IP, PLIN2, PDE3B, ZNF45, LRRC8D, TSR3, NFX1, SLC35E3, MIR4738, NSUN5P1, ZC3H4, ASNSD1, RRAGD, KANK2, NUP98, GLRX, PGRMC2, PAIP1, LXN,
UGDH, F8A1, MSTO2P, TMEM243, SOX4, PLGLB1, NELFE, RAN, TEFM, CPT2, MIA3, DNAAF4-CCPG1, TRIM16, EIF2B3, DDX28, ARMC8, CCDC85B, OXLD1, SOBP, PDS5B, RAD51C, SYNJ2, TMEM231, JRKL, PTP4A2,
INSIG2, POGLUT1, ALOX5, FLI1, ORC3, SNORD14C, ZNF587B, MAN1A2, SRD5A1, ANGEL2, ENDOG, HMGCR, FUT7, PCMTD2, NOL8, GNB5, LACTB2, TASOR, NAGK, XPC, CEL, UTP14A, ZNF500, SAMM50, TRIB2,
BCS1L, ZNF302, TMEM43, EFL1, DET1, ATMIN, C17orf75, PES1, GLT8D1, TBC1D9, TIMM9, INAVA, GEMIN4, NBN, WDR43, CCR2, NMRK1, RBM8A, WT1-AS, SUPT20H, SLK, MRPS30, RBM12B, MYC, NETO2,
SNORA4, MAD1L1, NTSR1, PDCD2, BICD1, UBL4A, MIR1236, SLC25A32, ANKRD46, CX3CR1, NFE2, C6orf62, PSMA2, RWDD2B, URI1, EXOSC2, PRMT7, KIFAP3, CASP6, CDC7, WTAP, FANCL, C6orf120, ORAI3, CLCN3,
SMAD1, LIAS, FBXL14, SLC2A5, BATF3, DCUN1D4, PWP1, LY96, FKTN, PLEKHA2, EEF2KMT, PICALM, TRIM27, NOP14, MINPP1, CETN3, DGCR8, DNAJC17, PRIM1, FAM114A2, NSMCE4A, NVL, TRIP13, ZMYM1, FAM86B1,
CCNE2, ZC3H14, ZNF7, F8A3, PMS2, DDX42, PRMT2, NUP210, RGS1, NCF2, SYNCRIP, KNOP1, ZNF174, TNS1, MIR1248, NSUN5P2, ADAT1, DPY19L2P2, MIS18A, HDHD5, MNS1, POLI, STARD7, TMEM186, MRPS31,
MSH2, CUTC, PAGR1, POLR1G, ZW10, MIR1306, TRIB3, RANBP2, NUFIP1, TSEN2, CEBPA, H3-3A, TCEA2, N4BP2L2, PNMA1, PALB2, ARHGEF40, ZNF529, CUL5, ADH5, SRSF7, IFT25, STAMBP, CEP55, PEX12,
GPALPP1, PCYOX1L, PLGLB2, MSRB1, THYN1, PEX3, MARCHF8, AKAP11, SRSF3, F8A2, PAK1IP1, SMAD6, RNF103-CHMP3, OXSM, ACTR10, DPH3P1, NCF1B, CTC-338M12.4, MSH5, RMND1, MRPL15, CNPY2, NOTCH2, IVNS1ABP, RGS10,
HLTF, PTH2R, CCDC51, MSH5-SAPCD1, DHRS1, GSAP, FBXW2, RNF170, WASHC3, LOC81691, TPM1, SNORD2, DERA, METTL13, FAM86FP, LONP2, BBS10, CBR1, PREP, C11orf71, RXYLT1, PLEKHO1, H3-3B, OSGEPL1, BRCA1,
NIPA2, GADD45A, POP1, MRPL57, RUNX1, AIMP2, FBXO9, PGM3, COG2, RSAD1, MRPL58, TBC1D31, KIAA0485, SMARCAL1, AKTIP, INTS7, WDR41, PTPRE, USP34, TNFRSF21, SP100, KIAA0930, SPRYD7, CR1, PPP6R1,
MLYCD, CBR4, MGAT4B, SYNE3, ZNF623, FAAP100, NOP16, NUP37, ZYX, RBCK1, MEIS2, IMPACT, EIF4ENIF1, EIF4A2, PLGLA, ZNF133, RDH14, STX7, PSMG1, TARBP1, ELK3, MMACHC, NOL12, PRDM13, C2CD5,
ALMS1, WDR5B, ASF1A, LINC00339, CEP76, RTF1, RBM38, ZNF606, PANK2

Up in HL60 cells (301):
LONRF3, TNFRSF10B, PCNX1, CHTOP, KRT10, EED, TNFAIP3, ITCH, HJURP, LRP12, ETNK1, PNISR, ELK4, PANK4, HBP1, SNORD84, IL1A, NFYA, FBXW11, IL1RN, EWSR1, CASP1, NAB2, PML, FOS,
LOC100506403, AGPAT4, RIT1, DCP1A, BTG2, ZBTB11, JUNB, DOLPP1, PPARG, AKAP8L, CRK, SEC24A, HUS1, ZFAND5, NRAS, AMD1, HNMT, CLK3, PDE4B, TRHDE, BAK1, SAT1, NR4A3, AVL9, STAM,
YRDC, IL24, H2BC12, EGR3, RNF24, MARS1, SNX16, CLK1, SMG5, WDR48, TNFAIP6, KLF4, ANP32E, ZNF451, PRDM10, WASL, ZNF230, ALG13, SERTAD3, RGCC, CREB1, RBM47, CD47, GEM, PMAIP1,
DRAM1, ZNF764, ARHGAP19, RNF41, SLC4A7, AMMECR1, TXNIP, EGR2, NR4A2, HBEGF, CFLAR, EP300, RBM15, GMEB2, ATP6V1G2-DDX39B, TWF1, KLHL24, ARPP19, RAB8B, PHLDA1, SSBP1, NFKBIE, IP6K2, LRRC8B, FOSB,
NACA, UBAP1, EGR1, HIVEP1, MTF1, RBM48, GPR183, ARL4A, SFT2D3, H2BC5, GABARAPL1, PSPC1, TFEC, ERO1B, KANSL1L, DUSP2, NAB1, AREG, TIGAR, SEMA3A, PLCB4, ZNF281, LAX1, RC3H2, SMC4,
NFKBIA, FASTKD2, SMURF1, POU2F1, RAB2A, RELB, PAFAH1B1, SERPINI2, ENPP2, MAP2K3, PSMC3IP, SAMSN1, ATP2B1, GNG11, BPNT2, MAFF, OGFRL1, NDUFB8, RUNX1, RGS2, NR4A1, DHRS9, H2AC19, TWSG1, LCP2,
SIK3, ZNF24, ARAP2, POLDIP3, UBE2H, WIPF1, RBM5, KDM6A, CYLD, PPP1R15A, NMT1, SUGP2, KLF6, H2AC18, PTGS2, AVPI1, RSRC2, LOC100996792, AKIRIN1, TRIB1, DLX2, BTN2A1, BIRC3, CGGBP1, SLC39A4,
MBD4, MORC3, TANK, TAPT1, TAP1, FCAR, FRY, DDX39B, ID3, CCL4, ARK2N, GPR18, NFAT5, CDCA3, CLEC4A, SGK1, ATF7IP, ETS2, CEP43, REL, TAF1A, CNOT4, TIPARP, PANK3, CCL20,
KDM6B, RARA, GABPB1, TSC22D2, NCOA3, CASP4, FLCN, RBM4, SPRY4, PPM1E, DDX3X, MON1B, FOSL2, SMIM7, NR2C2, ZNF430, ZBTB43, GRB10, GOLT1B, ADAM10, TMEM156, TRIM38, TMEM87A, PNOC, CD83,
MED1, KPNA4, TBC1D2B, C21orf91, BUB1, USP15, CXCL8, MTF2, PCIF1, LINS1, MCL1, CBX4, GBP2, COQ10B, GPR107, CXCL2, UPF1, YES1, IL6ST, DOCK10, G0S2, LIN7C, VCPIP1, NFKB2, TLR4,
DR1, OGA, TRIM13, TSPAN13, WDR33, EGLN1, MKI67, STX6, ZNF335, SPAG9, CXCL3, LYN, IL1B, NUP58, SLC6A6, NFYB, ZNF143, SOS1, SKIL, PHACTR1, HIPK1, GABARAPL3, CREM, HGF, GPATCH2,
CDS1, LDLR, HDAC9, IL1RAP, THAP1, IER3, SIRPA, CDKN2AIP, ARID5B, THBS1, OLR1, TM2D1, KIF18A, STK17B, PLK4, CCDC88C, RPGR, NECAP1, PSEN1, IRF2, HNRNPD, PTX3, SLC17A5, BCL3, CLK4,
C3AR1

Down in MCF7 cells (554):
ABHD10, ACP6, ADARB1, ADAT1, ADO, AGGF1, ALAS1, ALCAM, ALDH3B2, AMACR, AMIGO2, ANGEL2, ANKEF1, ANKRA2, ANKRD26, ANKRD36B, ANKRD46, ANKRD49, ANKRD6, ANKZF1, APBB2, APPBP2, APPL1, ARMC8, ARMCX1,
ARMCX5, ASB13, ASF1A, ASTE1, ASTN2, ATMIN, AURKAP1, B3GNT2, BATF, BBX, BLM, BRCA1, BRCA2, BRD3OS, BRINP3, BRMS1, C17orf75, C1orf35, C1QTNF3, C1QTNF3-AMACR, C2CD5, C6orf120, CAMSAP1, CAMSAP2, CAMTA1,
CANT1, CARS1, CASP8, CBR3, CBR4, CBY1, CCDC15, CCDC51, CCDC90B, CCNA2, CCNF, CDC123, CDC16, CDC7, CDK8, CDKN2C, CEP57, CEP63, CEP68, CEP83, CES2, CETN3, CLCN3, CNPY2, COG2,
CPOX, CPT2, CRYBG1, CRYZL1, CSK, CSRNP2, CTC-338M12.4, CUL5, CUTC, CYREN, DARS2, DCLRE1A, DCUN1D4, DDX28, DENND10, DENND10P1, DENND2D, DET1, DIP2C, DIPK1A, DNAAF2, DNAJA3, DNAJB1, DNAJC16, DNAJC17,
DNAJC24, DNMT3B, DOLK, DROSHA, DSCC1, DTWD1, DUS2, DUSP7, DYNC2LI1, ECHDC3, ECI2, EEF2KMT, EGR3, EHD3, EHHADH, EIF2B3, EIF3A, EIF4ENIF1, EIF5, ELK3, ELL3, ELOA, ELP1, EMC2, ENOX2,
EOLA1, EOLA2, EP400, EPS15, EPS15L1, ERCC5, ERCC6L, ERI2, ERLIN1, EXT1, F8A1, F8A2, F8A3, FADD, FAM216A, FAM30A, FAM86B1, FAM86B2, FAM86C1P, FAM86DP, FAM86FP, FANCF, FANCG, FANCL, FAR2,
FASTKD3, FBXL4, FBXO38, FBXO9, FBXW2, FEM1B, FJX1, FKTN, FLAD1, FPGT, FUT8, FYCO1, FZD1, GABPB1-IT1, GCA, GEMIN2, GEMIN4, GEMIN6, GGPS1, GLMN, GOLGA1, GOLGA3, GOLGA5, GOLGA6L10, GOLGA6L3P,
GOLGA6L4, GOLGA6L5P, GOLGA6L9, GOLIM4, GPALPP1, GPR19, GREB1, GRSF1, GTF2E1, GTF2H2, GTF2H2B, HCCS, HEATR6, HEXIM1, HIRIP3, HNRNPDL, HOXB7, HPF1, HPS4, HPS6, HSPA1A, HSPA1B, HSPBAP1, ICE2, IDH1,
IFIH1, IFIT5, IFRD1, IFT38, IMPACT, INTS3, INTS5, IRF9, IRX4, ITPKB, IVNS1ABP, JADE2, JAK2, JRKL, KANK1, KANK2, KHNYN, KIAA0753, KIF16B, KLHL27, KLHL9, KNOP1, KRCC1, KRIT1, LARP4B,
LCMT1, LCMT2, LIAS, LINC00339, LIPT1, LMCD1, LOC100287590, LOC100996724, LOC100996761, LOC81691, LRRC8D, MACF1, MACROH2A2, MAK16, MAN1A2, MAP3K5, MAP3K7, MAP6D1, MAP7D3, MAPKAPK5-AS1, MARCHF6, MAT2A, MCM3AP-AS1, MCMBP, MCRS1,
MEAK7, MED18, MED7, MEIS1, MEN1, METTL13, METTL5, MID1, MIEF1, MIR1236, MIR4680, MIS18A, MKKS, MKS1, MLH3, MLYCD, MOCOS, MOCS2, MORC2, MPHOSPH8, MPPED2, MREG, MROH7, MROH7-TTC4, MRPL39,
MRPL46, MRPL58, MRPS31, MRS2, MSTO1, MSTO2P, MTCL2, MTHFSD, MTIF2, MTMR4, MTR, MTSS1, MYB, MYBL1, NAP1L2, NAT1, NEBL, NEDD9, NEK3, NELFE, NF2, NFATC1, NFX1, NGLY1, NINL,
NKAPD1, NLE1, NMI, NOL12, NOL3, NOL8, NSD1, NSMCE4A, NSUN5, NT5C1B-RDH14, NTAQ1, NUDT2, NUDT6, NUFIP1, OAZ2, ORC3, ORC5, OSGEPL1, OXLD1, OXSM, PAAF1, PAFAH1B1, PAGR1, PAIP1, PAK1IP1,
PALB2, PARP4, PATZ1, PCDHA1, PCDHA10, PCDHA11, PCDHA12, PCDHA13, PCDHA2, PCDHA3, PCDHA4, PCDHA5, PCDHA6, PCDHA7, PCDHA8, PCDHA9, PCDHAC1, PCDHAC2, PCF11, PCYOX1L, PDCD11, PDCD2, PDCD4, PDCD5, PDCD6,
PDE4DIP, PDSS1, PDZK1, PDZRN3, PELO, PEX1, PEX11B, PHF11, PHTF1, PIK3R1, PMS1, PMS2, PMS2CL, PNISR, PNMA1, PNN, POGK, POLD3, POLG2, POLI, POLR3B, POP1, POT1, PPOX, PPP1R3D,
PPP6R1, PRDM4, PRIM1, PRKX, PRKY, PRMT2, PRMT7, PRORP, PRR15L, PRR3, PSME4, PSMG1, PSPH, PTCD2, PTP4A2, PTPN3, PUS7L, PWP1, PYROXD1, RAB27A, RAB3GAP2, RAD54B, RALGAPB, RANBP2, RAP1GAP2,
RDH14, RFX5, RGS3, RHOBTB1, RIOX1, RIOX2, RLN2, RNF31, ROBO1, RPP40, RPUSD2, RRS1, RSAD1, RTF1, RUFY2, RWDD2A, RWDD3, S100PBP, SAC3D1, SACS, SAMM50, SAXO6, SCARNA16, SCO2, SECISBP2,
SEH1L, SETMAR, SETX, SGF29, SIDT2, SKP2, SLC1A5, SLC24A1, SLC25A12, SLC25A28, SLC33A1, SLC37A4, SLC4A7, SLF2, SLK, SMAD1, SMIM8, SMUG1, SNHG20, SOWAHC, SP100, SPATA7, SPC25, SPDEF, SRGAP2,
SRGAP2D, SRSF3, SRSF7, STARD13, STARD7, STAT6, STK10, STN1, SUOX, SUV39H2, SYNCRIP, SYNM, TAF11, TASOR, TBC1D16, TBC1D22A, TBC1D30, TBC1D31, TBCCD1, TBL1X, TBL3, TCEA2, TDP1, TDP2, TDRD7,
TERF1, TFB1M, TFIP11, TGFBRAP1, THAP4, THAP7, THNSL1, THYN1, TIA1, TMA16, TMCC1, TMEM177, TMEM187, TMEM243, TNFRSF1A, TNFRSF21, TRAPPC12, TRAPPC13, TRIM16, TRIM27, TRIM45, TRMT1L, TRMT61B, TSEN2, TTC4,
TTF2, TTI1, TXNRD3, U2SURP, UBE3B, UBL4A, UBR2, UCHL5, UCP2, UFL1, USP15, VAV3, VIPAS39, VPS33B, WDR3, WDR37, WDR5B, WDR74, WIPI1, XBP1, ZBED8, ZBTB24, ZBTB3, ZC3H14, ZC3H4,
ZCCHC2, ZDHHC6, ZFP64, ZIC1, ZKSCAN4, ZMYM3, ZMYND8, ZNF133, ZNF184, ZNF200, ZNF23, ZNF239, ZNF248, ZNF277, ZNF302, ZNF318, ZNF32, ZNF337, ZNF33B, ZNF354A, ZNF544, ZNF623, ZNF75D, ZNF83, ZNF839,
ZSCAN16, ZSCAN32, ZSCAN9, ZXDC

Up in MCF7 cells (355):
ARFGEF2, RIT1, UBE2H, HNRNPD, ZBTB43, MAFG, EED, YRDC, PUM1, SERTAD3, H3C10, ZMYM2, H3C3, NCALD, AMOTL2, ZMYM5, SOX4, CITED2, POFUT2, ENSA, CDK9, KLHL20, BAZ2A, PIAS1, RSL1D1,
GPRC5A, GRB7, FNIP1, SAT1, EDN1, TSC22D2, PPP3R1, GOLGA4, HCFC2, PARD6B, ZYX, REL, KDM3A, H2BC7, IRS2, H4C5, GTF2B, WASHC4, H4C6, H4C15, H3C4, MBD4, STK17B, MEF2A, SNORD84,
OVOL2, MIR22, ZNF134, H4C16, ATF7IP, ADM, RBM48, H2BC10, MED1, DDX39B, ZNF750, H4C1, NR4A1, PILRB, SLC35F5, SIK1, H4C9, PI4K2A, IL6, POU2F1, EIF2AK3, AHR, KAT6A, CTTN, PCIF1,
CCN1, RNF24, EHD1, RGPD5, MIR637, ID2, AKAP9, ADNP2, SMAD7, PRDM2, SLC38A2, ATG12, RC3H1, H4C3, NFAT5, SRSF5, CYP1B1, TBC1D8, TXNIP, NFKBIA, SFPQ, ATXN2, CCNT1, H2AC4, H4C8,
H3C1, SUN1, ATP6V1G2-DDX39B, AKAP8L, RIOK3, CCN2, CCNL2, FOS, HES1, RGPD4, STK4, DNAJB9, ZC3H11A, ZNF586, H1-2, ATP13A3, H4C12, GMEB1, CDKN2AIP, RBM5, ZNF335, HSF2, PDP1, UBXN7, NEAT1,
DCP1A, PPP4R3A, GEM, SIK3, BRWD1, THAP1, PSPC1, EPHA4, RHOBTB3, TMPRSS2, VCPKMT, SWAP70, KDM5B, WAC, RSRC2, STX3, CLK1, PDS5B, TUFT1, RARA, IER5, TFAP2C, PLPP3, CD55, PLAGL2,
DDX3X, LOC441155, SF1, DUSP10, EIF1, YAF2, MCL1, BCL6, DLX2, H2BC6, LDLR, H2BC8, FAM53C, PRSS22, H2BC4, DUSP8, GADD45B, MIR612, YAP1, SC5D, MAFF, ZNF292, LRIG2, VEZF1, CEP350,
ATP1B1, DUSP4, MOK, METTL16, LAMTOR3, PTBP2, ELF3, ZBTB40, CFDP1, NEU1, FLCN, H3C11, ZNF430, ACVR2A, ARID1A, SERTAD2, HOXC13, FOSL2, WEE1, NR4A2, ID3, RLF, NR3C1, NR2C2, TRA2A,
EDRF1, NUP160, CTDSP2, TFAP2A, YTHDC1, ZNF281, RSF1, HIC2, OCLN, ZNF592, ETNK1, ZNF764, NACA, PABPN1, CHTOP, BHLHE40, H2AC7, RGPD6, GAPVD1, ZFP36, H4C2, TSKU, IQCJ-SCHIP1, CNOT4, PRDM10,
H2BC21, TOB2, H4C4, H2AC19, DAPK3, SLC19A2, IKZF5, NUP58, H4C11, H2AC18, H3C12, JUND, RGS16, TOR1AIP2, TET3, FERMT2, PHLDA1, ATF3, H3C2, KLF6, CYP1A1, JUNB, TGFB2, PEX13, EFNB2,
RMND5A, CWC25, SGPP1, RGPD8, ATP2B1, CLDN1, N4BP2L2, EPHA2, NAB2, FLRT3, H4C14, ZBTB17, ADIPOR2, RARG, DNAJB4, SNIP1, PCDH9, TENT5A, ID1, GPATCH3, YPEL5, H3C6, PPP1R15A, H3C8, RASSF1,
AMD1, SPEN, BTG1, MIR22HG, KPNA4, DUSP3, ZFY, PTPN21, EFNA1, MAN1A1, STX5, ARID4A, KLHL24, TIPARP, SLC6A6, ZBTB11, FOXJ3, H4C13, RBM15, SETD2, AFF4, PNRC1, MED13L, ID4, CLK3,
MAP7D1, ZFX, BTN2A1, RGPD3, H2AC8, SEC24A, IER2, MYLIP, SKIL, TRAF4, KLF10, OVOL1, COQ10B, H3C7, NFYA, KLF5, IP6K2, TCF7L2, RYBP, RAPGEF6, AKIRIN1, STRN3, AVPI1, CCNG2, ITCH,
CCNL1, OGA, H1-6, TCF25, TOPORS, KMT2A, HBP1, FAM193A, SPRY4, ZNF143, GDF15, SCHIP1, MORC3, CCNT2, CGA, THBS1, KDM6A, IGFBP3, ZNF654, NR4A3, EGR1, DUSP1, CLK4, EWSR1, ZBTB10,
JUN, MSL2, CCDC186, LINS1, TNFRSF10B

Down in PC3 cells (91):
ADAT1, ANKRD36B, ASB13, BAG3, BHLHE41, CBR3, CCDC51, CDC7, CHST2, CTC-338M12.4, DNAAF2, DPH5, DYNC2LI1, EIF5, F8A1, F8A2, F8A3, FADD, FAM86B1, FAM86B2, FAM86C1P, FAM86DP, FAM86FP, FANCL, FBXW2,
FHOD1, GEMIN4, GEMIN6, GOLGA5, HK2, HOXA11, HSPA8, IFIT1, IFIT5, ITPKB, JRKL, KIZ, KRCC1, LHX2, LINC00339, LRRC8D, MAPKAPK5-AS1, MAT2A, METTL13, MIA3, MID1, MKKS, MTCL2, MTMR4, NMI,
NT5C1B-RDH14, OGDH, PAAF1, PCYOX1L, POGK, PPP1R3D, RAD54B, RBM15B, RDH14, RHOBTB1, RHOBTB2, RIOX1, RPP40, RSAD1, SCO2, SEPHS2, SETMAR, SIPA1L1, SMARCAL1, SNORD14C, SNORD14D, SPATA7, SRSF7, TASOR, THAP4,
THAP7, TRIB2, TRIM16, TRIM27, TYW2, WNT5A, WT1, ZBED8, ZC3HAV1, ZFP64, ZNF177, ZNF232, ZNF239, ZNF318, ZNF365, ZNF559-ZNF177

Up in PC3 cells (324):
ABHD17B, ABL2, ABTB2, ACVR2A, ADM, AFF4, AKIP1, AKIRIN1, AMD1, AMOTL2, ANKRD12, ARC, AREG, ARFGEF2, ARID4A, ARID5B, ARIH1, ARK2N, ARL14, ARSJ, ATAD2B, ATF3, ATF4, ATF7IP, ATP13A3,
AVPI1, BACH1, BAMBI, BCL6, BDNF, BIRC3, BMAL1, BTG1, BTG2, C3orf52, CCN1, CCN2, CCNL1, CD55, CD83, CDK17, CDKN1A, CDKN2AIP, CDV3, CHAC1, CHIC2, CHMP1B, CITED2, CLCF1, CLDN1,
CLIC4, CLK1, CLK4, CREB5, CTH, CXCL2, CXCL8, CYLD, CYP1A1, CYP1B1, CYTH2, DCTN5, DDIT3, DDX3X, DLC1, DLG1, DLX2, DMBT1, DNAJB4, DNAJB9, DUSP1, DUSP10, DUSP3, EDN1, EFNA1,
EFNB2, EGR1, EGR2, ELF1, ELF3, ELL2, ENSA, ETNK1, ETS2, FAM110B, FASTKD2, FERMT2, FOS, FOSB, FOSL2, FOXJ3, FOXO3, FOXO3B, GADD45A, GADD45B, GATA6, GDF15, GEM, GLIPR1, GOLGA4,
GPR87, GPRC5A, GTF2B, H1-3, H1-4, H1-6, H2AC11, H2AC12, H2AC13, H2AC15, H2AC16, H2AC17, H2AC18, H2AC19, H2AC25, H2AC4, H2AC7, H2AC8, H2BC10, H2BC21, H2BC4, H2BC5, H2BC6, H2BC7, H2BC8,
H3C1, H3C10, H3C11, H3C12, H3C2, H3C3, H3C4, H3C6, H3C7, H3C8, H4C1, H4C11, H4C12, H4C13, H4C14, H4C15, H4C16, H4C2, H4C3, H4C4, H4C5, H4C6, H4C8, H4C9, HAS2,
HBEGF, HDAC9, HIC2, HMGCS1, HNRNPD, HRH1, ID2, ID3, ID4, IER3, IER5, IKZF5, IL11, IL24, IL33R, IL6, IL6R, IL6ST, INHBA, IP6K2, IRS2, ITCH, JAG1, JMJD1C, JUN,
JUNB, JUND, KCNJ2, KDM6A, KIF18A, KLF4, KLF5, KLHL20, KLHL24, KMO, LAMTOR3, LINC00273, LINS1, LMAN1, LOC401317, LOC441155, LONRF3, LRIG2, MAFF, MAFG, MBNL2, MCL1, MET, MIR612, MIS12,
MT1F, MYLIP, NCALD, NEAT1, NEDD4L, NEDD9, NEMP1, NEU1, NFAT5, NFKBIA, NFYB, NR1D2, NR3C1, NR4A2, NUAK2, NUP58, NUPR1, PAWR, PCBP2, PDE1C, PDLIM5, PDP1, PEG10, PELI1, PEX13,
PIM1, PIP5K1A, PMAIP1, PNRC1, POLDIP3, PPM1D, PPP1R15A, PPP4R3A, PRKAB2, PSPC1, PTBP3, PTGER4, PTGS2, PTHLH, RAB30, RASSF1, RBM48, RBM5, REL, RHOB, RIT1, RND3, RNMT, RRN3, RRN3P1,
RRN3P2, RSRC2, RYBP, SAT1, SCN8A, SEMA3C, SFPQ, SFT2D3, SGK1, SGPP1, SIK1, SIK3, SIRT1, SKIL, SLC19A2, SLC30A1, SLC38A2, SLC39A9, SLC3A2, SLC4A7, SLC6A6, SLC7A11, SMAD7, SMOX, SNAI2,
SNAPC1, SNIP1, SQSTM1, SRSF5, STC2, STK17B, STRN3, STX3, STYK1, TAF9B, TEX14, TGFB2, THAP1, THBS1, TIPARP, TMEM156, TNFAIP3, TNFRSF10B, TOB2, TOR1AIP1, TRA2A, TSC22D1, TSC22D2, TUFT1, TXLNG,
TXNIP, UBE2H, UBE2W, UGCG, VCPKMT, VEGFA, WAC, WDR33, YOD1, YRDC, YTHDC1, ZBTB10, ZBTB40, ZBTB43, ZC3H11A, ZCCHC8, ZFP36, ZMYM2, ZMYM5, ZNF134, ZNF264, ZNF586, ZNF654, ZNF764
